Organism: Homo sapiens
Source: DSigDB
Evidence: expression signature from Connectivity Map microarrays

Down in HL60 cells (661):
FLI1, BRD3, OXSM, LONRF1, GPR63, ZNF395, SP110, KDM5B, HNRNPDL, PHOSPHO2-KLHL23, UBL4A, FANCL, PRKCI, AMPD3, DNAAF4-CCPG1, MMACHC, RMND1, ADH5, PHTF1, SPDL1, CBFA2T3, MSH5, KNOP1, TACC1, CCDC51,
PLIN2, DNAAF2, ZNF667, THAP7, LYL1, FKTN, ENO2, UBXN4, XPC, NMI, MGAT1, CCR2, PRMT2, CCPG1, CHST12, PRKX, NEAT1, LRRC37A2, ITGB3BP, STARD7, SCO2, PRELID3B, SCLY, NOD1, ANKRD27,
RAN, INPP1, TCF7L2, ARMC8, CEBPE, KRAS, POLDIP2, PLEKHO1, RGS10, NBN, GRAMD4, ST6GAL1, TNS3, CHAC1, RMND5B, GNB5, CHD7, KEAP1, SYNCRIP, POGLUT1, BRIP1, MRPL58, DIMT1, PSMD4, KLF11,
BCL11A, MIR1306, RBCK1, PAM, MRPL46, CUL5, UBA5, NR2F2, DDIT4, POP5, TASOR, GATA2, WDR74, KCTD12, POLI, C17orf75, SMCHD1, H3-3A, PTPRE, ZBTB24, PAGR1, AKTIP, PRPSAP1, CD58, GLT8D1,
PGRMC2, MRS2, ZBED5, TNFRSF1B, AIMP2, PCYOX1L, HSPA8, ZC3H4, ARHGEF40, PPP1R3D, RRP7BP, TRMT1L, NSMCE4A, RAD51C, UBR2, PPP1R10, TBL3, WNK1, RAD17, TRAF3IP3, N4BP2L2, HILPDA, CSTF2T, TWNK, RRS1,
LCMT2, EIF4ENIF1, THAP11, ACTR10, NSUN5, VEZF1, TBC1D9, CETN3, SYNJ2, UBR7, TMA16, STC2, RTF1, ERI2, EP400, MSH5-SAPCD1, NOL9, AK2, KIF21B, TSR1, TMEM186, NDRG1, RBFA, PDCD5, N4BP2L1,
MRPL15, IPO5, ANXA4, MYC, SAMM50, CDT1, TFB1M, ZNF318, F8A2, TMOD1, FEM1B, ACAA2, TEFM, MTMR4, ADSS2, HLTF, TCFL5, XRCC1, SLC35E3, CASP6, FBXW2, C9orf40, SLK, MGAT4B, HGSNAT,
MPHOSPH8, ATP2A2, SOX4, MCM3AP-AS1, ANKRD46, WTAP, PSMG1, RBL2, KIFAP3, CAMLG, POLR1E, PRMT5, MAT2A, SDHAF1, ZFAND1, XYLT1, MAK16, MRPS30, CSK, MTCL2, CCNE2, GOSR2, SLC37A4, PLEKHA2, TRMT2B,
HEATR3, CACNA2D3, ZNF45, NSUN5P1, SCARB2, CSF2RB, RALGAPB, CDC16, GPALPP1, RGS16, ADM, ABL1, CITED2, FBXL14, CBR4, SEPHS1, TSTD2, ELOA, TRIM66, APPBP2, DARS2, RABGAP1L, PAIP1, LOC100506076, TRMT61B,
AKIP1, FAM86C1P, CUL4A, SERPINB1, ORC3, TARBP1, CUTC, RIOX1, USP9X, INAVA, ZMYM3, AP5M1, NOP16, CAND1, PRKY, NCF1B, IFT25, SACS, ELK3, TSEN2, KIFBP, PAAF1, MIR4738, CREBL2, DUSP11,
DET1, RUNX1, MIR1236, EIF3A, TJP2, SLF2, EAF2, MARCHF8, VIPAS39, NUP37, KLF7, PRR3, NOTCH1, ENOSF1, TNS1, CD69, FAM86FP, RBM4B, EMC2, PECAM1, WT1-AS, PNMA1, CDKN2C, SH3YL1, FPGT,
DYNC2LI1, DICER1, XPA, LOC100506123, TRAK2, HMGA2, RHOBTB3, ARHGAP1, POP1, CDC7, NOL7, TRIOBP, IMPACT, MSRB1, GLRX2, SAPCD1, ZBED8, BNIP3L, HCK, MRPS31, RCL1, ZNF7, ZNF536, CCNE1, MIS18A,
LONP2, SLC2A14, MIR612, NUDT13, MIA3, PAFAH1B1, SLC5A3, GEMIN2, TMEM168, RBM12B, CLCN3, SNORD14D, PDSS1, GSAP, TIA1, WDR43, NOTCH2, EXOSC2, ZNF141, PREP, RBM8A, VAV3, RWDD2B, PRIM1, FYN,
NIF3L1, ZNHIT3, ZNF623, WT1, NFX1, EXTL2, CEP55, BHLHE40, POLR1G, NLE1, F8A3, PGM3, MOCS2, CEP68, RPP40, NEK1, LOC100507577, ASPH, PRKD3, CEBPA, WDR77, CEP76, CBR1, TRIB2, NFE2,
NAGK, KIAA0485, MACIR, AKAP11, ZNF512B, NUFIP1, SQLE, PLOD2, NCF2, FAM86B2, COG2, ZNF37A, SLC25A32, KCTD20, ZSCAN32, ZNF573, JRK, NF1, SIGLEC7, TM2D3, NAE1, ZNF587B, ZNF200, EPS15, FUT7,
KRCC1, SETX, SPC25, POT1, PMS1, HS2ST1, CRY1, NCF1, SUPT16H, PRDM13, TMCO6, DPH3P1, DPYSL2, POGK, ZNF589, CNPY2, SYK, NUP98, PEX11B, CEL, SRSF5, ZNF302, PWP1, SLC35E2A, IKZF1,
TGFBRAP1, DPH5, DCUN1D4, BRD3OS, NETO2, NRN1, NCF1C, PER2, ADCY7, NELFE, LOC100506403, SETD4, UTP25, FBXO11, METTL13, MINPP1, SOBP, PEX12, DSCC1, PDCD2, ZNF23, PTCD2, CALHM2, RDH14, SLC33A1,
ZNF248, FANCG, PES1, CASP2, RRAGD, CAMSAP1, LIAS, RRP7A, FAR2, HMOX2, EIF2B3, MSTO1, INTS5, FANCF, C2CD5, ZNF696, HSPA1A, MSH2, PLAU, RAD51D, ADORA2B, RNF170, ATMIN, ACD, MRPL17,
KANK2, SEH1L, GTF2E1, LIMK2, EFL1, DDX28, SUB1, DSN1, GRSF1, ZYX, MAN1C1, KLHL23, SYNE3, ANGEL2, URB2, JAK2, APEX2, TMEM43, FAM86DP, ZNF529, PELO, PRPF6, CEBPD, AGGF1, U2SURP,
STX7, UTP14A, HSPA6, NCK1, RBM15B, CTBP2, C6orf120, GTPBP3, SGF29, ZC3H14, ZDHHC6, MREG, ZXDC, DGCR8, EXOSC4, PALB2, FAM216A, RRM2, WDR5B, ASF1A, VPS13A, GABPB1-IT1, RETREG2, SSH1, PREPL,
DHRS1, ADAT1, SRSF7, LRRC8D, NPIPB3, SRSF1, NCBP1, RANBP2, DDX50, ARMCX5, MTFR1, IL17RA, THEMIS2, PAXIP1, DCLRE1A, KLHL9, KBTBD11, STAT6, UBE2I, HPS4, TMEM45A, INTS7, CZIB, GEMIN4, BRCA1,
CES2, PDE3B, TST, BNIP3, EIF2AK1, CDC123, NAMPT, ZNF500, NXT1, MORC2, FBXO9, TMEM243, USP34, VPS37A, SLC2A3, GLRX, ELOVL6, LETMD1, MANEA, MAP4K4, SFPQ, DUSP6, ZMIZ1, FBXO16, HSPA1B,
OIP5, NUDT6, RRP9, ZMYM4, PEX1, BMPR1A, DNAJA1, SENP6, RETREG1, NCF4, SLC35E2B, CR1, NSUN5P2, JRKL, TBC1D30, GLUL, MAN1A2, MED18, NIPA2, NMD3, DUSP7, RHOQ, CENPI, DYNLT1, ZFP36L2,
GEMIN6, MSTO2P, PCMTD2, PRDM4, MEIS2, NUP210, RPS6KA2, H3-3B, CRYBG3, TSPYL4, TRIM9, FCGR2B, SCML1, COX20, ORC5, VIM, TGIF1, METTL3, SRSF8, PLSCR1, RIOX2, COA7, CRYBB2P1, PNISR, BRCC3,
LMBR1L, METTL1, INSIG2, EIF2S3, IRAK3, EPM2AIP1, MKKS, SRSF3, PICALM, METAP2, CTC-338M12.4, TBC1D2B, HMGCR, ZBTB14, PTCH1, MSH6, BAG2, LPCAT1, PIGV, SNHG17, S100PBP, NKAPD1, RCBTB2, UFL1, TRIB3,
TLCD3A, TRIM14, TRIM33, EXOSC7, PRORP, FAM86B1, NMRK1, CD300A, TNFRSF21, BBX, KLF9, TRIM27, NT5C1B-RDH14, F8A1, ORAI3, TNF, PSIP1, RSAD1, SMIM8, KRIT1, IVNS1ABP, OXLD1, GTF3C2, FUT4, PEX3,
SNORD14C, SLC2A5, POLR3B, FARSA, CCNA1, STXBP1, PALM2AKAP2, HK2, MLH1, WDR3, ADPRM

Up in HL60 cells (244):
ZNF134, TNFAIP3, LRIG2, C21orf91, CTSS, CDKN2AIP, CNOT4, GMEB1, VCPIP1, ZMYM2, MBD4, ZBTB43, KIF18A, DDX39B, KLF10, RIT1, ETNK1, PTGS2, C3AR1, TAF1A, PAFAH1B1, H2AC7, CREB1, PIAS1, GABPB1,
MICOS10P1, H3C6, ZNF592, NUP58, BCL3, SLC39A4, FOS, RBM15, SAT1, NFKB2, SIK3, KDM6A, CCNL2, SOS1, GBF1, SMIM7, RBM4, HBP1, CASP4, SON, HUS1, ZNF230, AVL9, IER5, AP1G1,
NFAT5, H3C3, ID2B, CCL20, ATF6, CHTOP, GRB10, PSEN1, CEP43, KAT6A, TNFAIP6, USP15, AKIRIN1, PLAGL2, HBEGF, LDLR, RBM5, H3C2, DDX6, ZBTB17, FAF2, H3C11, FLCN, COQ10B, ATP6V1G2-DDX39B,
ARID5B, WDR33, MED1, ZNF430, DDX52, TIPARP, STAM, REL, ZBTB11, PSPC1, AKAP10, ZNF335, NR4A2, ATF7IP, RELB, PCIF1, TRIM13, CELF1, GON4L, LRRC37A3, DEFB1, SFT2D3, TM2D1, H3C7, PPP1R15A,
ARK2N, NFKBIA, MARS1, BIRC3, PML, NDUFB8, KPNA4, H3C4, YAF2, H1-4, MCL1, THAP1, CRK, HPS1, LAX1, TANK, RPA4, SPRY4, NR4A1, NRF1, RPS11, RGS2, PTX3, TMEM222, GPR107,
ARFGEF2, INTS6, TMEM87A, BTN2A1, PUM1, AMD1, TXNL4B, ZNF143, CALR, NFYB, SMG5, DR1, DCP1A, TXNIP, IL1RN, IP6K2, GADD45B, OGA, SMC4, H3C1, KLHL24, H2BC5, ZNF267, MKI67, GOLT1B,
HNRNPD, ZNF451, TAP1, H3C8, GPATCH2, LRP12, FOSL2, WASL, KRT10, ZNF281, SETD4, ERO1B, GPN2, LOC100506403, AREG, IL1B, H3C10, NFKBIE, XPO4, RSRC2, SFPQ, SP2, STK17B, TSC22D2, RPL37A,
ENPP2, UBAP1, ID2, POU2F1, TWF1, FBXO3, MORC3, WIPF2, LINS1, BTBD18, ZBTB40, PLCB4, CD83, CEP135, BTG2, TRIM38, EGR1, H4C11, NMT1, HIVEP1, SGK1, MAFF, CREM, CWC25, SMURF1,
CLEC4A, NCOA3, SLC17A5, TOB2, NECAP1, CXCL8, EP300, RP2, PRKAB1, NR4A3, DDX3X, PDE4B, NFYA, SEC24A, NUMA1, CFLAR, PPM1E, SNORD84, DEPDC1, STX6, ARHGAP19, CCNT2, CRCP, RUNX1, FOSB,
PANK4, SDF2, FASTKD2, HLA-F, UBE2H, PSMC3IP, MTF1, CLK4, PMAIP1, EIF1B, YRDC, EED, CLK1, TMED1, KLF6, H3C12, NCOA2, PRDM10, PCBP2

Down in MCF7 cells (282):
THAP4, NELFE, ZIC1, KANK1, VIPAS39, CCDC15, SPDEF, ZBTB3, PELO, PRIM1, COG2, DDX28, ADAT1, PNN, HNRNPDL, MPPED2, FBXW2, FPGT, MTMR4, NOL3, CDC16, PRMT7, NAP1L2, KHNYN, PDCD2,
SLC25A28, SRGAP2, WDR3, FYCO1, ZC3H14, SETX, PPP1R3D, STN1, STARD7, TTC4, POGK, TBL1X, ZNF248, KRIT1, MAT2A, ZXDC, FADD, POP1, RIOX2, ZSCAN32, C7orf25, EEF2KMT, NEK3, PEX12, MAP3K7,
PYROXD1, RANBP2, TMCC1, FUT8, GEMIN6, FANCF, ZBTB14, XBP1, ROBO1, PTCD2, LCMT2, FANCL, PIK3R1, SRSF3, MROH7-TTC4, ASB13, DCLRE1A, SRGAP2D, PDCD6, MRPL58, FAM86B1, STARD13, POLR3B, PEX1, FAM86DP,
IDH1, RIOX1, ARMCX5, MORC2, TMEM187, ADO, ALAS1, NAT1, VAV3, ZNF318, USP18, GOLGA1, S100PBP, EIF3A, U2SURP, ZNF302, MED18, OXSM, DUS2, KRCC1, ATMIN, LOC81691, MSTO1, HOXB7, CEP63,
VPS33B, INTS3, BRCA1, PAIP1, LARP4B, JRKL, MRPL46, KANK2, SPC25, RDH14, TFB1M, FAM86FP, BRINP3, CDKN2C, THNSL1, ZNF623, TGFBRAP1, METTL3, ZC3H4, METTL5, LRRC8D, PDE4DIP, SCO2, MKKS, PRKY,
WDR37, RHOBTB1, SAMM50, MOCS2, ORC3, SOCS2, PSMA2, TBC1D31, C1QTNF3, LOC100996761, ELF3, CES2, PAFAH1B1, GEMIN4, ABHD10, ZMYND8, RWDD2A, BBX, CASP8, ZBED8, CNPY2, MED7, GOLGA5, WDR5B, POLG2,
DOLK, NUDT6, CCNF, EIF2B3, ASF1A, RALGAPB, GTF2H2, NINL, MKS1, OXLD1, ZMYM3, FLAD1, NKAPD1, PRKX, EIF4ENIF1, ANKRD49, ZNF23, ANKRD46, IFT38, SLC33A1, INTS5, ZNF239, MIR1236, SLC25A12, POLI,
KNOP1, AGGF1, MRPS31, THAP7, NT5C1B-RDH14, ZBTB24, TASOR, CARD8, AMIGO2, CEP68, DNAAF2, NUDT2, ZKSCAN4, CYREN, ARMC8, ZNF200, ANGEL2, METTL13, FBXO9, TXNRD3, TBC1D22A, CPT2, FAM86C1P, TMEM177, MROH7,
C6orf120, THYN1, EIF5, CAMSAP1, TBC1D30, SAXO6, PDCD5, ELP1, EOLA2, MID1, AMACR, HPF1, PATZ1, CENPI, SPATA7, IFIT5, TRMT1L, DNAJC17, PRR3, DSCC1, NEDD9, GTF2E1, LIAS, CETN3, C1QTNF3-AMACR,
FAM86B2, PAGR1, PRDM4, SP100, TBCCD1, SLC24A1, LOC100996724, PEX11B, SACS, EMC2, RPUSD2, ZNF839, CSRNP2, TRMT61B, NMI, TRIM16, RPP40, SLC37A4, TNFRSF21, CBR3, GPALPP1, JADE2, ZNF33B, SRSF7, RRS1,
ARMCX1, NUFIP1, ANKRD36B, ICE2, BRD3OS, PALB2, NOL12, MSTO2P, PAAF1, SUOX, EOLA1, TRMT2B, LINC00339, RAB27A, NFX1, HEATR6, DET1, RSAD1, PRR15L, DENND2D, TSEN2, SLF2, MEAK7, RAD54B, ANKEF1,
PRORP, CANT1, TBC1D16, MAP7D3, TRIM27, PUS7L, TRAPPC12

Up in MCF7 cells (255):
ACVR2A, ADM, AFF4, AKAP8L, AKAP9, AKIRIN1, AMD1, AMOTL2, ARTN, ATF3, ATF7IP, ATP13A3, ATP6V1G2-DDX39B, AVPI1, BCL6, BTG1, CCDC186, CCDC88C, CCN1, CCN2, CCNG2, CCNL1, CCNT2, CD55, CDKN2AIP,
CGA, CISH, CLDN1, CLK1, CLK4, CNOT4, CTDSP2, CTTN, CYP1A1, CYP1B1, DAPK3, DCP1A, DDIT3, DDX39B, DLX2, DNAJB4, DNAJB9, DUSP1, DUSP3, DUSP4, DUSP8, EDN1, EDRF1, EED, EFNA1,
EGR1, EGR2, ELF3, ENSA, EPHA2, ETNK1, EWSR1, FLCN, FOS, FOSL2, FOXJ3, GADD45B, GEM, GOLGA4, GPRC5A, GRB7, H1-2, H2AC18, H2AC19, H2AC4, H2AC7, H2AC8, H2BC10, H2BC21, H2BC4,
H2BC6, H2BC7, H2BC8, H3C1, H3C10, H3C11, H3C12, H3C2, H3C3, H3C4, H3C6, H3C7, H3C8, H4C1, H4C11, H4C12, H4C13, H4C14, H4C15, H4C16, H4C2, H4C3, H4C4, H4C5, H4C6,
H4C8, H4C9, HBP1, HCFC2, HIC2, HNRNPD, HOXC13, HSF2, ID1, ID2, ID3, IER2, IER3, IER5, IKZF5, IP6K2, IRS2, ITCH, JUN, JUNB, JUND, KAT6A, KDM3A, KDM6A, KLF10,
KLF5, KLF6, KLHL20, KLHL24, KMT2A, KPNA4, LAMTOR3, LDLR, LINS1, MAFF, MAFG, MCL1, MED13L, MED6, MIR612, MIR637, MORC3, MSL2, N4BP2L2, NACA, NCALD, NEAT1, NFAT5, NFYA, NR3C1,
NR4A1, NR4A2, NUP160, NUP58, OCLN, OGA, OVOL1, OVOL2, PABPN1, PCDH9, PCIF1, PDP1, PDS5B, PEX13, PHLDA1, PI4K2A, PLAGL2, PNRC1, POU2F1, PPP1R15A, PPP3R1, PPP4R3A, PRSS22, PSPC1, PTBP2,
PTPN21, PUM1, RARA, RARG, RASSF1, RBM15, RBM48, RBM5, RC3H1, RGPD3, RGPD4, RGPD5, RGPD6, RGPD8, RGS16, RHOBTB3, RIT1, RLF, RSF1, RSRC2, RYBP, SAT1, SEC24A, SERTAD3, SFPQ,
SGPP1, SIK1, SKIL, SLC19A2, SLC35F5, SLC38A2, SLC6A6, SMAD7, SNIP1, SNORD84, SOX4, SRSF5, STK17B, STRN3, STX3, SUN1, TCF25, TENT5A, TFAP2C, TGFB2, THAP1, THBS1, TIPARP, TNFRSF10B, TOPORS,
TRA2A, TRAF4, TSC22D2, TSKU, TUFT1, TXNIP, UBE2H, UBXN7, VCPIP1, VCPKMT, WAC, WEE1, YPEL5, YRDC, YTHDC1, ZBTB11, ZBTB17, ZBTB40, ZBTB43, ZFP36, ZFX, ZFY, ZMYM2, ZMYM5, ZNF143,
ZNF281, ZNF292, ZNF335, ZNF430, ZNF654

Down in PC3 cells (70):
ANKRD36B BHLHE40 BHLHE41 C2orf68 CBR3 CCDC51 CDC16 CDKN2C CNPY2 CTC-338M12.4 CUTC DCAF4 DNAAF2 EIF5 ESS2 FADD FANCF FANCL FBXW2 GEMIN2 GEMIN4 GEMIN6 GOLGA5 GSPT2 HILPDA
HK2 HOXA11 HPF1 JRKL KRCC1 LINC00273 LINC00339 MAGI1 METTL13 MID1 MKKS MRPL58 MTCL2 NMI NNMT NSUN5 NT5C1B-RDH14 OXSM PAAF1 PDCD2 PDCD6 POGK PPP1R3D PRRC1 RDH14
RFC4 RGS20 RHOBTB1 RIOX1 RPP40 RSAD1 SCO2 SEPHS2 SETMAR TASOR TRIM27 TSSK2 TYW2 ZBED8 ZC3H4 ZC3HAV1 ZFP64 ZNF232 ZNF239 ZNF365

Up in PC3 cells (296):
ABHD17B ABL2 ACVR2A ADM ADPRM AFF4 AKAP9 AKIP1 AKIRIN1 AMOTL2 ANKRD12 ARC AREG ARFGEF2 ARID3B ARID5B ARL14 ATAD2B ATF3 BACH1 BAIAP2 BCL6 BDNF BIRC3 BRD2
C3orf52 CCN1 CCN2 CCNL1 CCNT2 CD55 CD83 CDC37L1 CDKN1A CDKN2AIP CEP152 CHIC2 CHMP1B CHTOP CITED2 CLCF1 CLDN1 CLK1 CLK4 CNOT4 CREBZF CTH CXCL2 CXCL8 CXCR4
CYLD CYP1A1 CYP1B1 DDIT3 DDX3X DLC1 DLX2 DNAJB4 DUSP1 DUSP10 DUSP3 EDN1 EDRF1 EFNA1 EGF EGR1 EGR2 ELF1 ELF3 ELL2 ENSA EP300 ETNK1 ETS2 FAM110B
FAM53C FASTKD2 FCMR FEM1C FGD6 FGF2 FLCN FOS FOSL2 FOXO3 FOXO3B GADD45A GADD45B GEM GGA2 GOLGA4 GPR176 GPR87 GPRC5A H1-10 H1-6 H2AC11 H2AC12 H2AC13 H2AC15
H2AC16 H2AC17 H2AC25 H2AC4 H2AC7 H2AC8 H2BC10 H2BC21 H2BC4 H2BC6 H2BC7 H2BC8 H3C1 H3C10 H3C11 H3C12 H3C2 H3C3 H3C4 H3C6 H3C7 H3C8 H4C1 H4C11 H4C12
H4C13 H4C14 H4C15 H4C16 H4C2 H4C3 H4C4 H4C5 H4C6 H4C8 H4C9 HBEGF HDAC9 HES1 HIC2 HMGCS1 HNRNPD HNRNPDL HRH1 ID3 IER3 IER5 IL11 IL33R IL6
IL6R INHBA INTS6 IP6K2 IRS2 ITCH JAG1 JMJD1C JUN JUNB JUND KDM6A KIF18A KLF10 KLF2 KLF4 KLF5 KLF6 KLHL20 KLHL24 KPNA6 LAMTOR3 LINC00597 LINS1 LOC100506403
LRIG2 MAFF MAFG MAP3K14 MAP3K9 MCL1 MED13 MSL2 MTF2 MYLIP N4BP2L2 NCALD NCBP3 NEDD4L NEDD9 NEMP1 NEU1 NFKBIA NFYA NR3C1 NR4A1 NR4A2 NUAK2 NUP58 OGA
PDE1C PELI1 PER1 PHACTR4 PIM1 PLAGL2 PMAIP1 PNRC1 PPM1B PPM1D PPP1R15A PSPC1 PTBP2 PTBP3 PTGER4 PTGS2 PTHLH PTP4A1 RASSF1 RBM48 RBM5 REL RFWD3 RHOB RIOK3
RLF RND3 RSRC2 RUNX1 SCAF8 SCN8A SFPQ SFT2D3 SGK1 SGPP1 SIK1 SIK3 SIRT1 SLC16A1 SLC19A2 SLC30A1 SLC38A2 SLC39A9 SLC3A2 SLC4A7 SLC6A6 SMAD7 SNAI2 SNAPC1 SNIP1
SQSTM1 SRSF5 STC2 STK17B STRN3 STX3 STYK1 TAF1A TEX14 TGFB2 THAP1 THBS1 TIPARP TMEM156 TNFAIP3 TNFRSF10B TOB2 TOGARAM1 TOR1AIP1 TRA2A TSC22D1 TSC22D2 TUFT1 TXNIP UBXN7
UGCG VCPKMT WDR33 YOD1 YRDC YTHDC1 ZBTB10 ZBTB40 ZBTB43 ZCCHC8 ZEB1 ZFP36 ZNF134 ZNF136 ZNF227 ZNF264 ZNF335 ZNF35 ZNF586 ZNF654 ZNF764

Compound: digoxigenin
